Gene list: CRCGN011_HEPG2_24H:F01
Species: Homo sapiens
Database: Harmonizome dataset Carcinogenome Chemical Perturbation Carcinogenicity Signatures
Description: dichloroacetic-acid 41.0 um perturbation at 24 h in HEPG2 (Carcinogenome)
Set type: small molecule perturbation
Association: gene-small molecule perturbation associations by differential expression of gene following small molecule perturbation
Measurement: gene expression by L1000 assay

Increased expression (36):
TLR4, INPP4B, MYLK, HOXA10, CBR3, CXCL2, LCN2, GPER1, PARP2, KCNK1, CDC45, EVL, TREM1, KLHL9, NOL3, TIAM1, CCL2, GPATCH8, SATB1, RALB, FERRY3, RAB31, HMGA2, BAD, CDH2,
DDX42, FRS2, NSDHL, PLS1, PFDN1, CBX1, TMEM258, CNDP2, EPHA3, THAP12, MTSS2

Decreased expression (36):
- PPP2R5E (protein phosphatase 2 regulatory subunit B'epsilon)
- LDHD (lactate dehydrogenase D)
- CDC20 (cell division cycle 20)
- IARS2 (isoleucyl-tRNA synthetase 2, mitochondrial)
- LAP3 (leucine aminopeptidase 3)
- EIF5 (eukaryotic translation initiation factor 5)
- PKIG (cAMP-dependent protein kinase inhibitor gamma)
- ZNF274 (zinc finger protein 274)
- CHIC2 (cysteine rich hydrophobic domain 2)
- GRWD1 (glutamate rich WD repeat containing 1)
- CIRBP (cold inducible RNA binding protein)
- AURKB (aurora kinase B)
- OXA1L (OXA1L mitochondrial inner membrane insertase)
- IRAK4 (interleukin 1 receptor associated kinase 4)
- PCNA (proliferating cell nuclear antigen)
- RAI14 (retinoic acid induced 14)
- SPAG4 (sperm associated antigen 4)
- RNF167 (ring finger protein 167)
- EDEM1 (ER degradation enhancing alpha-mannosidase like protein 1)
- UBE2D3 (ubiquitin conjugating enzyme E2 D3)
- PRRG2 (proline rich and Gla domain 2)
- TRIM13 (tripartite motif containing 13)
- TRABD (TraB domain containing)
- RHOH (ras homolog family member H)
- ELOVL1 (ELOVL fatty acid elongase 1)
- DUSP5 (dual specificity phosphatase 5)
- STAT4 (signal transducer and activator of transcription 4)
- UGP2 (UDP-glucose pyrophosphorylase 2)
- RAP1B (RAP1B, member of RAS oncogene family)
- NR1H2 (nuclear receptor subfamily 1 group H member 2)
- MAPK13 (mitogen-activated protein kinase 13)
- BDKRB1 (bradykinin receptor B1)
- DSE (dermatan sulfate epimerase)
- DCAF15 (DDB1 and CUL4 associated factor 15)
- ZNF787 (zinc finger protein 787)
- UNC93B1 (unc-93B1 regulator of TLR signaling)
